# TMCO3

Organism: Homo sapiens
Source: CM4AI KOLF21J CRISPRi Gene Perturbation Atlas, Harmonizome

Up-regulated genes (255):
SPMIP10, LRRC8A, C12orf56, FNDC5, AMER1, BSND, TEX36, PTH, CYP2F1, PCDHA6, CD79A, TMEM88, SHBG, GPR26, FITM1, DYNAP, CFAP276, IGFL4, C11orf91, MUC20, LHFPL3, CGB3, MAMDC4, LTB, MUC1,
SLC6A1, SASH3, PSCA, PHF11, ABCA13, TPBGL, CD6, FAM81B, TENT5C, ARRB2, EPO, SSTR2, RCC1L, VTN, ABCA4, SERPIND1, EPHA5, OR52K2, NMUR1, CBLN3, PNLIPRP1, SPEF1, PLA2G12B, MRPL11, RHOJ,
GJB3, TUBGCP4, H3-7, SPACA5, DMBX1, CLXN, HYAL3, IL19, SLC10A4, TEX48, ACTR3C, PARP15, USP50, RGS8, CX3CL1, PLEKHG7, MINAR2, GPR101, PVALEF, UBE2L5, VCX, NANOS2, PRSS41, TMEM198, OLFM1,
DRD2, SAMD15, COPRS, KLHDC1, TAS1R1, PEAR1, SULT1A4, CLEC1A, ASB12, SLC7A9, TTLL8, GSC, PSMD7, TUBA8, CLK2, ART1, GDAP1, SUN3, LRRC63, DPPA2, PRR4, RAB23, MAGEA11, PTK6, RAD51AP2,
DERPC, LRTM1, TUBB1, EPGN, ANO3, SKOR2, LPO, TPPP3, SAMD11, MYPN, NT5C1B, TUBA3D, LOC124904542, LOC124902436, CABP4, FAM229A, CFAP45, CELF3, IL23R, MCHR1, LSM3, NPFFR1, UPK3B, LRRC73, ADRA2A,
BSX, SFT2D1, LRRC1, AKR7A3, LOX, UGT2A1, PRAM1, NACA2, RTL5, CLIC5, SAP25, MACROH2A2, SELL, UTP4, TMPRSS3, CCL27, PIERCE1, CCNA1, SERPINE1, DUSP26, ANXA1, SPAAR, STARD6, SLC5A8, SH3TC2,
RAD9B, TDRD1, BRDT, PGR, RNASE6, ALAS2, CSNK2A3, TEKT2, ZNF575, ANXA2R, CHL1, SLC26A9, DHRS2, LY6L, APOC2, GPR75, SLC1A2, HSH2D, ALDH8A1, CALHM2, VSTM5, GZMM, HCST, NTNG1, TRPC3,
CHRD, TSGA10IP, GOLGA6L10, SSTR5, MYBPC3, PTCD1, ZNF582, JRKL, HLF, DMXL2, TLR6, MRLN, OR10A2, MROH8, GPR21, CLTC, AIRE, FABP7, SYCP3, CD53, GAGE10, TIAM1, ZNF99, MAP1LC3C, IRX5,
KCNA1, DPF3, ORM2, SUMO4, DUXB, L3HYPDH, RBAK, RAB6C, IL17D, SYTL5, ACY3, ABHD16A, ZAR1, TMPRSS12, C14orf119, SERF1A, P2RX2, C8orf90, PGRMC2, CITED1, OTUD6A, GPR85, GLRA3, LMO4, TNIP3,
LGALSL, MYO16, POF1B, KIF5C, GMCL2, DDX39A, PCDHGB2, FGF4, KLF5, WSB2, ABCC9, SPACDR, KLRK1, A1CF, HAO2, GIPR, PCMTD1, KCNA7, ASCL5, CSF1, TEX26, OMA1, TRPM8, ALG8, TRIM26,
COQ2, NSG2, TNC, H2BC8, PLA2G4E
